Gene set: CRCGN017_MCF10A.TP53.M_24H:I16
Species: Homo sapiens
Database: Harmonizome dataset Carcinogenome Chemical Perturbation Carcinogenicity Signatures
Description: xylene mixture (60% m-xylene, 9% o-xylene, 14% p-xylene, 17% ethylbenzene) 96.8 um perturbation at 24 h in MCF10A.TP53.M (Carcinogenome)
Set type: small molecule perturbation
Association: gene-small molecule perturbation associations by differential expression of gene following small molecule perturbation
Measurement: gene expression by L1000 assay

Increased expression (13):
- RPL39L (ribosomal protein L39 like)
- GARRE1 (granule associated Rac and RHOG effector 1)
- INPP4B (inositol polyphosphate-4-phosphatase type II B)
- EVL (Enah/Vasp-like)
- TNIP1 (TNFAIP3 interacting protein 1)
- COQ8A (coenzyme Q8A)
- WIF1 (Wnt inhibitory factor 1)
- IGFBP3 (insulin like growth factor binding protein 3)
- CETN3 (centrin 3)
- MCUR1 (mitochondrial calcium uniporter regulator 1)
- HSD17B11 (hydroxysteroid 17-beta dehydrogenase 11)
- TCFL5 (transcription factor like 5)
- COMP (cartilage oligomeric matrix protein)

Decreased expression (13):
- HMG20B (high mobility group 20B)
- ITGAE (integrin subunit alpha E)
- GDF15 (growth differentiation factor 15)
- PIH1D1 (PIH1 domain containing 1)
- SLC35A1 (solute carrier family 35 member A1)
- TRIB3 (tribbles pseudokinase 3)
- PLP2 (proteolipid protein 2)
- MTFR1 (mitochondrial fission regulator 1)
- CIAPIN1 (cytokine induced apoptosis inhibitor 1)
- TUBA4A (tubulin alpha 4a)
- ANKRD10 (ankyrin repeat domain 10)
- KDM3A (lysine demethylase 3A)
- SMNDC1 (survival motor neuron domain containing 1)
